# CRCGN015_MCF10A.WT.HP_24H:M02

Organism: Homo sapiens
Source: Harmonizome dataset Carcinogenome Chemical Perturbation Carcinogenicity Signatures
Set type: small molecule perturbation
Association: gene-small molecule perturbation associations by differential expression of gene following small molecule perturbation
Measurement: gene expression by L1000 assay

nitromethane 33.27 um perturbation at 24 h in MCF10A.WT.HP (Carcinogenome)

Increased expression (14):
- AXIN1 (axin 1)
- DCUN1D4 (defective in cullin neddylation 1 domain containing 4)
- TGFBR2 (transforming growth factor beta receptor 2)
- EIF1AY (eukaryotic translation initiation factor 1A Y-linked)
- KDM5D (lysine demethylase 5D)
- USP9Y (ubiquitin specific peptidase 9 Y-linked)
- PRKX (protein kinase cAMP-dependent X-linked catalytic subunit)
- NR1H2 (nuclear receptor subfamily 1 group H member 2)
- DDX3Y (DEAD-box helicase 3 Y-linked)
- GADD45A (growth arrest and DNA damage inducible alpha)
- NPDC1 (neural proliferation, differentiation and control 1)
- ZFY (zinc finger protein Y-linked)
- MTRR (5-methyltetrahydrofolate-homocysteine methyltransferase reductase)
- CPSF4 (cleavage and polyadenylation specific factor 4)

Decreased expression (14):
- CD81 (CD81 molecule)
- BASP1 (brain abundant membrane attached signal protein 1)
- NT5DC2 (5'-nucleotidase domain containing 2)
- RPA3 (replication protein A3)
- TKT (transketolase)
- CHORDC1 (cysteine and histidine rich domain containing 1)
- CEBPZ (CCAAT enhancer binding protein zeta)
- PIK3C2B (phosphatidylinositol-4-phosphate 3-kinase catalytic subunit type 2 beta)
- SMC1A (structural maintenance of chromosomes 1A)
- USP9X (ubiquitin specific peptidase 9 X-linked)
- DNAJB6 (DnaJ heat shock protein family (Hsp40) member B6)
- GCC2 (GRIP and coiled-coil domain containing 2)
- MVP (major vault protein)
- KDM5C (lysine demethylase 5C)
